Gene list: PHLDA2
Organism: Homo sapiens
Source: Harmonizome dataset CM4AI KOLF21J CRISPRi Gene Perturbation Atlas
Set type: gene perturbation
Association: gene-gene perturbation associations by differential expression of gene A following perturbation of gene B
Measurement: gene expression by RNA-seq
pleckstrin homology-like domain, family A, member 2. This gene is located in a cluster of imprinted genes on chromosome 11p15.5, which is considered to be an important tumor suppressor gene region. Alterations in this region may be associated with the Beckwith-Wiedemann syndrome, Wilms tumor, rhabdomyosarcoma, adrenocortical carcinoma, and lung, ovarian, and breast cancer. This gene has been shown to be imprinted, with preferential expression from the maternal allele in placenta and liver. [provided by RefSeq, Oct 2010] (NCBI Entrez Gene Database, 7262)

Increased expression (219):
P2RX1 AADACL3 OR2A1 SPRR2E GPR78 DHRS9 NKPD1 CACNG3 TRIM77 BIRC7 GPR26 GPR21 CACNG1 NUGGC GYPB ACIN1 TLX1 NR3C2 TXLNB CD14 TM4SF5 OSGIN1 OSR2 PLCH2 SLC30A2
C2orf80 ZNF324B CELA1 PRR29 GPAT2 ERAP2 GPT TPRX1 CYP4B1 RHOB ALDH1A2 CDRT15 HMX1 LONRF3 ZC3H7A LRRC61 HBB HBM TAS2R13 THSD1 HMX3 PITX1 SPATA31G1 HTD2 H1-6
FAM234A BPNT2 MCHR1 STMN4 KRT81 MYEOV SPATA22 TBXT PLPP4 FAM90A24 LY6S CSP2 H3C13 GLYATL1B IHO1 CPHXL FREY1 ERFE GPR37L1 ARL14EPL CFAP99 ANO3 PRB2 PCDHA8 DPF3
TBX21 SLC22A10 GUCA1C WEE2 NXPE2 MEOX1 GATA3 CLEC6A PCCB MS4A13 S100G CCR8 SPDYC PGC UBXN1 EGFLAM ISL1 CRHBP OPRK1 OR56A4 GPR61 ABCG8 MYF6 SH2D1B CDH22
EXTL1 NPPA NYX APOH DDI1 BLID SMIM22 ERMN CDH17 CD200R1 MUC13 IL1B CYS1 IL36R MBOAT4 UTS2B C16orf78 SERPINI2 PRR35 CALHM1 CALHM3 TROAP KCNA7 CAMK2B IL21R
CTAGE9 KRT13 LOXL4 OR52N4 PADI1 TTC36 PSMA8 MSLN RIIAD1 GOLGA8T TMEM86B ANXA2 KCNK16 NLRP9 AOC1 MYOZ2 FOXG1 SERPINC1 WT1 TCN1 PITX2 LMX1B ACLY CPN2 KIF4B
MC5R CALML5 ACSM4 IHH FAM25A LAMB4 SMYD1 VTCN1 ZNF383 OGFOD3 CFAP45 HOGA1 SLC49A3 NFIL3 VMAC PCK2 CAMSAP2 ZBTB1 SCMH1 ALG8 COQ10B MRPL57 DAW1 MAP1LC3C MUS81
POLR3D PRUNE2 ATP7A MAP7D2 TYW1 ITGA7 DPPA3 STXBP4 DHX9 FIBIN BRWD3 ATP6V0B ADO INO80B TMC5 NPC1 GRTP1 ARHGAP44 PPP2CA CSGALNACT2 CENPB NIP7 MAPRE3 PRMT7 CALD1
NOD1 CCDC32 RRN3 LDAH IQCE CHPT1 QTMAN HYAL1 HSD3B7 MTMR1 PUS3 PPP4C TGFB2 COMMD4 UQCC4 NPTX2 TFB1M H3C4 MOSMO

Decreased expression (104):
TNFRSF12A MPZL3 RSAD1 FAM43A PAK4 ATXN10 HPD SOX13 MYT1L DPP7 MYO1H SMPD2 RAB3A ABCB5 IPCEF1 PARP10 AGTR1 BTNL2 VASH2 OR14A16 DNAJA3 SPINT4 TMEM86A NPPC AKR1C2
NOD2 ADAM29 CLEC19A CCL5 SERPIND1 GNG8 INSL6 IFI35 KASH5 FCER1G ARL13A FMO2 SLC22A24 ZAP70 THOP1 MAP3K4-AS1 PROZ LOC124900192 AXDND1 MGMT FANCD2OS DNAJC3 CD82 SMAD2 USP49
KCND2 POLR3K APBB3 NUDT8 ZNF16 ATG2B NOL4L ABT1 WBP4 DCP1B CTSZ HYCC2 SLFN5 ZNF792 RHOV GUCA1B REXO4 PHLDA2 TRIM24 RELL2 ZSWIM5 SGK2 ALX3 BARD1 POLH
PLAAT5 ADAM22 TBC1D10B CCDC157 LRRC39 MSMO1 ADAMTS7 LEFTY2 ACBD6 UCHL5 PABIR3 ADRA2C FAM217A COQ6 DNAJC18 C12orf56 TNFRSF13C JAG2 OPN1SW ZKSCAN8 WBP1 KLF15 IFT38 ADORA2B CEP57L1
ARMC7 PSMA4 LOXL2 ZNF589
